# VDR KO MOUSE GSE2421 CREEDSID GENE 1153 UP

Organism: Mus musculus (genes given as human orthologs)
Source: ChEA3 benchmark signatures
Content: genes that go up after a single transcription factor is knocked out, knocked down or overexpressed (GEO study)

Genes (241):
ABCG1, ADGRE1, AIF1, ALOX5AP, ANAPC13, ANAPC5, APOE, ARL5A, ARPC2, ARPC5, ASAH1, ATP13A2, ATRIP, BACH1, BASP1, BLOC1S4, BSCL2, C1QA, C3AR1, CALM2, CAPZA2, CBX4, CCL5, CCNL1, CCR5,
CD151, CD302, CD36, CD44, CD47, CD48, CD53, CD72, CD74, CD99, CDIPT, CEPT1, CGGBP1, CHMP4B, CHMP5, CITED2, CLEC4D, CLEC7A, CLIC1, CLK1, CMIP, CMPK1, CNDP2, CORO1A, CSF1R,
CST3, CTSC, CTSS, CXCL10, CXCL16, CXCL9, CYB5A, CYRIB, DEK, DNAJC8, EFHD2, EIF3F, ENC1, ERO1A, EVI2A, EVI2B, FABP5, FCER1G, FCGR2B, FCGR3A, FERMT3, FGD2, FGL2, GAS5, GBP6,
GBP7, GCLM, GLIPR1, GLRX, GNG5, GSTP1, GTPBP2, HCK, HEXB, HPRT1, HSD17B11, IFI44, IFIH1, IFIT1, IFIT2, IFIT3, IGF1, IL18BP, IL2RG, IRF1, ITGB5, ITM2B, KCNN4, LGALS3BP, LILRB4,
LIMD2, LIPA, LPL, LST1, LYN, MAFB, MALAT1, MARCKS, MBNL1, MCL1, MERTK, MGST1, MMP14, MPEG1, MS4A7, MYL12B, MYLIP, NADK, NRP1, OAZ1, OTULINL, P2RY6, PABPN1, PACSIN2, PARP14,
PARP9, PDGFC, PICALM, PITPNA, PLBD1, PLD4, PNP, PPT2, PRDX1, PSENEN, PSMB10, PSMB8, PSMB9, PSME2, PTMS, PTPN18, PTPRC, PTTG1, PXN, PYHIN1, RAB8B, RAC1, RAP1B, RASSF5, RBMS1,
REEP5, RHEB, RHOB, RHOQ, RNASE4, RNF130, RNF149, RPL13A, RPL19, RPL23, RPL26, RPL3, RPL35A, RPL36, RPL37A, RPL38, RPL39, RPL5, RPL7, RPL7A, RPL9, RPS11, RPS12, RPS14, RPS15A,
RPS17, RPS20, RPS21, RPS23, RPS25, RPS28, RPS29, RPS4X, RTN4, RTP4, S100A11, S100A4, S100A6, SARAF, SAT1, SDCBP, SELENOP, SELENOT, SEM1, SERINC3, SERP1, SFT2D1, SH3BGRL3, SHISA5, SLC38A2,
SNRPA, SNRPE, SNX5, SPI1, SRGN, STAT1, SUB1, SUMO2, SUN2, TAB2, TCEAL9, TEP1, TGFBI, THEMIS2, TIFA, TIMP2, TLR2, TM6SF1, TMA7, TMEM176B, TMEM243, TMEM68, TMSB4X, TNFAIP2, TRAFD1,
TSPO, TUBA1B, TXNIP, TYROBP, UBA52, UBC, UNC93B1, VAMP8, VDAC1, VIM, WNK1, YPEL3, YWHAB, ZBP1, ZDHHC14, ZYX
